Organism: Homo sapiens
Source: Enrichr library LINCS L1000 Chem Pert
Set type: genes differentially expressed after treatment with a drug or compound
Resource: https://clue.io/

Up-regulated or higher (5):
- HEPH (hephaestin)
- MAF (MAF bZIP transcription factor)
- ZNF586 (zinc finger protein 586)
- MFAP5 (microfibril associated protein 5)
- TIMP3 (TIMP metallopeptidase inhibitor 3)

Down-regulated or lower (5):
- CSGALNACT1 (chondroitin sulfate N-acetylgalactosaminyltransferase 1)
- MMP7 (matrix metallopeptidase 7)
- PDE4B (phosphodiesterase 4B)
- RGS2 (regulator of G protein signaling 2)
- SPATS2L (spermatogenesis associated serine rich 2 like)

Set: LJP008 A549 24H-I-BET-0.12
